Gene set: A549 UNC0379 100NM 24H
Species: Homo sapiens
Database: Enrichr library Sciplex Drug Perturbation Signatures 2025
Set type: genes differentially expressed after treatment with a drug or compound
Resource: https://jaspar.elixir.no/

Up-regulated or higher (499):
ABCC1, ABTB3, ACER3, ACOX1, ACSL3, ACTN4, ACTR2, ADAM9, AFTPH, AGFG1, AGR2, AHNAK2, AKR1B1, AKR1B10, AKR1C1, AKR1C2, AKR1C3, ALDH1A1, ALDH3A1, AMIGO2, ANLN, ANXA2, AP1G1, AP2A1, APEX1,
APLP2, ARF1, ARHGAP18, ARHGAP42, ARHGAP5, ARHGDIA, ARL15, ARL4C, ARPC2, ARPC5, ASCC1, ASPSCR1, ATG9A, ATP11C, ATP1B1, ATP1B3, ATP2B1, ATP6V0B, ATP6V1C1, ATP6V1H, ATRX, BANP, BCAS1, BCL7B, BCL7C,
BDP1, BICDL1, BMERB1, BNC2, BRCA1, BSG, C1QBP, CALM1, CAP1, CASP8AP2, CAVIN1, CBR4, CCDC82, CCND3, CCNY, CCT3, CCT7, CD151, CD24, CD44, CDC27, CDC42BPA, CDC42SE2, CDC50A, CEP112,
CEP350, CFLAR, CHDH, CHLSN, CHML, CLIC1, CLIP2, CLPTM1, CLU, CMTM6, CNIH1, CNNM1, CNOT11, CNTN1, COA1, COG8, COPS6, COTL1, CPEB3, CPNE4, CRLF3, CRTAP, CSDE1, CSE1L, CSNK1G3,
CSNK2A2, CTPS1, CTSB, CTSD, CTSL, CUX1, CYB5B, CYB5R3, CYCS, CYP24A1, DCAF1, DCBLD2, DCTN4, DDAH1, DDOST, DDRGK1, DDX3X, DDX56, DHCR7, DIAPH1, DLGAP4, DNASE2, DNMBP, DPEP2, DPP8,
DRAP1, DST, DTX2, DTYMK, ECT2, EEF2, EGFR, EHD2, EIF1, EIF4G1, EIF4G2, ELP2, EMC10, EMC7, EMP3, ENAH, ENO1, EPB41L2, EPHX1, EPRS1, EPS15, ERC2, ERGIC1, EVA1C, EVL,
EZH1, FADS2, FAM133B, FAM13B, FAM20B, FAM234A, FASN, FAU, FEZ2, FLVCR1, FMNL2, FRMD5, FTH1, FTL, FXYD2, G3BP2, G6PC3, GAPDH, GAPVD1, GART, GCNT2, GDE1, GDI2, GGCX, GGNBP2,
GINS1, GNA13, GNAS, GON4L, GPATCH4, GPX2, GRIN2B, GSPT1, H2BC5, H3-3B, HEATR5A, HEXA, HMGA1, HMOX1, HNRNPC, HNRNPR, HSP90AA1, HSP90AB1, HSPA4, HSPBP1, HSPG2, HUWE1, IGF2BP1, IGF2R, INO80,
INPP4B, IPO5, IPO7, IWS1, JUP, KANSL1, KDELR1, KIF14, KIF18A, KIF3C, KIF5B, KLHDC10, KPNA6, KPNB1, KRT18, KRT8, KTN1, KYAT1, LAMP1, LAPTM4B, LDHA, LGALS3, LHFPL2, LMNA, LOC112694756,
LRP10, LRRFIP1, LTBP3, LYPLA1, M6PR, MAGT1, MAML3, MANSC1, MAP2K1, MAP2K2, MAP7, MCM6, MCPH1, MDM2, MED24, MED27, MGAT5, MGRN1, MGST1, MIA2, MIA3, MIGA1, MKI67, MKLN1, MLEC,
MPZL1, MRPS15, MRPS5, MT2A, MTDH, MTIF2, MTMR12, MUSK, MYADM, MYH9, MYL6, MYO5A, MYOF, N4BP2L2, NAA20, NAB1, NAMPT, NANS, NAP1L4, NAV3, NBR1, NCAPD2, NCBP3, NCKAP1, NDRG3,
NDUFB6, NDUFC2, NEIL3, NFE2L1, NFE2L2, NHSL1, NOCT, NONO, NOP53, NOP56, NOP58, NQO1, NRCAM, NRG1, NT5DC2, NUCKS1, NUDCD1, NUDT5, NUP210, NVL, NXPE3, OAZ1, OS9, PA2G4, PABPC1,
PACS1, PAPOLA, PAQR5, PARD3B, PAWR, PBK, PCCA, PCNA, PCSK5, PDE1A, PDLIM1, PERP, PFDN1, PFN1, PHF20L1, PHF6, PHGDH, PHPT1, PIGT, PIP4K2C, PITRM1, PKM, PLCE1, PLOD2, PMS1,
POGZ, POLR2L, PPIB, PRCC, PRDX1, PRKAR2A, PROC, PROCR, PRRC2C, PSAT1, PSMC4, PSMD1, PTBP3, PTDSS1, PTGR1, PTMS, PTRH2, PTTG1IP, PXDN, RAB10, RAB11FIP1, RAB33B, RAB34, RAB8A, RABEP2,
RAD21, RALGPS2, RDH11, RECQL, RFX7, RNF130, RNF217, ROCK2, RPL10A, RPL23, RPL27A, RPL31, RPL37A, RPL7A, RPS11, RPS12, RPS14, RPS17, RPS2, RPS23, RSL1D1, RSPO3, RSU1, S100A10, S100A4,
S100A6, S100PBP, SCAF1, SCARB2, SCD, SDC1, SEC61A1, SERINC1, SERPINE1, SETD3, SF3A3, SF3B5, SH3KBP1, SH3PXD2B, SHCBP1, SIK3, SLC35B4, SLC35E1, SLC35F5, SLC38A10, SLC38A12, SLC44A1, SLC52A2, SLC7A5, SMARCAD1,
SMG1, SMG7, SMIM7, SMYD3, SNX17, SNX9, SOAT2, SOS2, SOX9, SPG7, SPTY2D1, SQLE, SQSTM1, SREBF2, SRRM2, SRSF2, SSBP4, SSH2, STIL, STMN1, STT3B, SUGT1, SYNE2, SYT1, TACC2,
TAGLN2, TAX1BP1, TBC1D14, TBC1D4, TBC1D5, TESC, TFPI, TGFBI, TGIF1, TGOLN2, THSD4, TIMP1, TLE5, TM4SF20, TMED8, TMEM120B, TMEM184C, TMEM41A, TMEM97, TMPRSS4, TMSB10, TMTC2, TMTC3, TNFRSF1A, TNS3,
TOB1, TOP1, TOR1A, TPD52L1, TPI1, TPST1, TRAM1, TRAM2, TRIM16, TRIM26, TSKU, TSPAN3, TTLL10, TUBB, TXN2, UBB, UBE2J1, UBE2M, UBE2S, UBL4A, UGDH, UNC13B, UNKL, UQCR11, UXS1,
VCP, VDAC2, VGLL4, VIM, VPS13B, VPS72, WDFY3, WNK1, WNT7B, WWTR1, XBP1, XIAP, XPO1, XPO7, XRCC1, YAF2, YWHAB, ZC3H18, ZC3H8, ZFP36L1, ZFP91, ZFYVE9, ZKSCAN1, ZNF195

Down-regulated or lower (499):
SLC22A23, ASH1L, CCDC57, SPRED2, MTUS1, RPL6, PIGU, APPBP2, IMMP2L, ZSWIM6, KDM4C, TATDN1, PDIA4, UGGT2, SLX4IP, UBR4, PRELID2, CNOT4, GCFC2, SEPTIN9, ACTN1, MSH3, UEVLD, NECTIN2, ANXA4,
RORA, OSBPL10, PIN4, MIER1, LARGE1, SYNRG, LNPEP, NCAPG2, UBE2E2, PNPT1, UNK, SLTM, MEF2D, SPIDR, SNX6, DTNB, OLA1, EHBP1, KMT2A, PLEKHA7, TRIOBP, FAM177A1, CNNM2, ADD3, KCMF1,
RBM33, DYNC1H1, LUC7L3, SYNCRIP, EIF2AK2, TCERG1, DOCK5, MAP4K3, PDE4D, PPP1R12B, THOC2, ANKFY1, CSGALNACT1, MEIS2, XRCC4, ZFHX3, PUM2, FGG, UQCC1, BICC1, MCU, TNFRSF21, PIAS1, VPS54, NRP1,
DNAJC5, FNBP4, MBD4, TMOD3, COP1, TBC1D22A, FCHSD2, AKAP13, SRGAP1, PDIA3, SIRT2, DCAF7, DNAJC11, RALGAPA1, TMCC1, PPP3CA, RHPN2, SKP1, USO1, TRAPPC9, PDE1C, RBM6, WWP1, MUC5AC, CSNK1A1,
FANCI, CLDN2, LMTK2, KATNBL1, USP8, YARS1, NBEA, MPRIP, IRS2, CEP20, MIS18BP1, VMP1, CASP8, CLINT1, IQGAP2, THSD7A, SPPL3, NUP214, FNDC3B, SMAD6, WWOX, AGAP1, RAP1GAP2, FILIP1, RBM47,
RBM39, ANP32B, NAA15, GTF2IRD1, PDE3A, UBE3C, RSRC1, ZBTB20, TPCN1, SNX1, RPL23A, TXNRD1, ARHGEF28, ST6GAL2, PLXNA2, PPP1R21, AFF4, FOXK2, RIOK3, MED13, TRAF3, TTC28, ZZEF1, PAPPA, WWC1,
DAPK1, DCAKD, PHF14, CEP83, SF3B1, TMEM65, TDG, INTS2, LTBP1, CATSPERB, RSBN1L, PLCB1, PRKRIP1, KIF1B, ATE1, GABPB1, DCTN2, PRKCSH, MAP3K2, CEP170, INTS6, RAD23B, PAPSS2, RABGAP1, RIMKLB,
ZCCHC7, ITGB1, PKP4, PROSER3, USP36, ZCCHC10, ARHGAP24, TACC1, HERC2, PHLPP2, TCF12, RPS16, PEAK1, DENND11, RAP1GAP, PIBF1, NFIA, GALNT10, UBAP2, GSTCD, SMARCC1, AK1, SEZ6L2, BIRC6, PBX1,
MINK1, ZFAND3, FOXP1, ITGA3, CORO2A, EIF3A, CAPZA1, SRSF4, AREL1, USP34, ARIH2, MAPK6, LDLRAD4, BMPR2, BRWD3, BICRAL, ZNF280D, SLC9A7, PTPRM, MYO1D, TPM4, ANKRD44, PARD3, APTX, LGR4,
MLXIP, UBE2Z, LPGAT1, RPTOR, DHRS3, IGSF11, DENND5A, TOP2A, PDCD6IP, PHC3, HSP90B1, FANCC, CKAP4, DCUN1D4, TRPM7, RFX2, TBL1X, MYO19, RBM20, LITAF, TENT2, TOPBP1, TBC1D8, SLC2A13, ZSWIM7,
PTPN12, CHMP4B, ZFAND6, EXT1, NPEPPS, PSD3, LONP2, ZNRF3, CP, SERPINA2, TNRC6A, CNTNAP3B, DIP2B, RPS18, GARNL3, LANCL2, RBMS2, TFF1, WDR44, PARVA, ARFGEF2, ACIN1, FBXL20, IFT81, QSER1,
TMEM41B, NUMB, MAPK1, NAA25, GLG1, MAPKAP1, PPFIBP1, R3HDM1, TTC17, MYLK, UBE4A, TRA2A, OPHN1, ETFA, WDR27, FNDC3A, SLC25A2, DDX27, PRKAA1, SIPA1L3, ASAP1, DENND4A, MYO10, USP32, PCGF5,
LIPH, SMURF2, STX8, NFX1, PLD5, NACC2, REV3L, IGF1R, BAIAP2L1, CPNE8, WIPF1, ACTG1, PDE4B, KYNU, ANAPC5, RPL28, CLIP1, RBMS1, RICTOR, SLC7A11, KRIT1, IQGAP1, PRKCA, DENND5B, SH3RF1,
FSTL4, EFNA5, DMXL1, DYNC1LI2, GSTP1, SCMH1, PHACTR4, TMEM131, MON2, ANO6, FN1, EYA4, GPD2, PDE8A, SINHCAF, SHANK2, CGGBP1, AFF1, NSD2, ATXN1, LAMC1, ANKH, MAP3K14, ASPH, ARID2,
SLMAP, EP300, SESTD1, GMPS, FBXW7, MPG, PANK2, TRIP12, WDR33, SFXN5, PTPRA, FAF1, RAB28, PSIP1, MUC5B, VEZT, ABCC4, JMJD1C, RAD18, TMEM135, NUFIP2, TRPC4AP, EXOC6B, PRKCE, TCF7L2,
CACNA1D, SKIL, NUDCD3, CRIM1, PXMP2, EPB41L5, SLC12A2, TMPO, PLEKHA6, UBE2B, STK24, SMAD3, LIMCH1, PLCH1, EPS8, PHF21A, NCOA2, CHD9, PALLD, UBA2, KDM3B, TANC2, LIMD1, ATXN2, TBL1XR1,
RMDN3, NFATC3, PKN2, POLA1, CA12, HOOK3, MAGI3, MTREX, METTL16, RHOBTB1, LAMA5, COL27A1, HDLBP, DBF4B, WDR43, IGSF1, HIPK2, AOPEP, SPTAN1, RASSF3, CAMK2D, GRB10, ATP2A2, TGFBR1, USP3,
SCAF8, MTFMT, RNF213, MYO1E, USP9X, ESF1, IGF2BP2, CSTPP1, GSR, G3BP1, ARIH1, UBN2, RBL1, ATM, RPL13A, MED13L, AKT3, LARP4B, KRT81, OXSR1, SPATS2, ABCC3, ANKRD11, MYO9A, EML4,
HM13, STAM2, RPS24, PSME4, GPCPD1, FBXL17, CACNA2D1, CTBP2, MRPL13, KLF5, ANTXR1, SH3RF2, ASCC3, NKTR, GULP1, ARHGAP26, KIF13A, ADGRA3, TMEM165, PATJ, NINL, FGD6, CYSTM1, EPN2, RBPMS,
RNASE12, NR3C1, SETD5, COG5, PTGES2, SLC23A1, MLPH, ORC3, LCLAT1, PLCB4, BCL9L, SAMD4A, ERCC8, WSB1, PRPF3, ARHGAP12, CCNYL1, TAF2, GCLC, TADA2A, ATF4, PDE10A, FLNB, TAOK1
